Organism: Homo sapiens
Source: Enrichr library LINCS L1000 Chem Pert Consensus Sigs
Set type: genes differentially expressed after treatment with a drug or compound
Resource: https://maayanlab.cloud/sigcom-lincs/#/Download

Up-regulated or higher (246):
SIAH2, NIP7, RSRP1, CD1C, ENC1, EPS8, OXTR, CEP57, MPHOSPH8, GRWD1, DHX40, CFI, MXRA7, NFATC3, FKBP14, SCGB1A1, SMCO4, CA12, DCLRE1C, CDC42EP3, MCOLN1, CHIC2, ASXL2, MEPCE, TM7SF2,
AKIRIN1, IGF1, CNNM3, BAALC, NR2F6, HACD1, LILRB3, FOXG1, COCH, ZNF185, ZMAT3, NDRG3, CNOT7, MSLN, DNTT, KLHL27, GPX3, G0S2, KDM5D, DNAJA3, DHRS7, GSTP1, COX15, ANXA3, SIX1,
FMO2, TUBA1A, CD52, CSK, CCNB1IP1, CLDN3, SFTPB, SLC27A5, CLDN1, RASA4, SLC15A2, INHBB, ZNF91, CLU, SIDT2, ITPR1, VPS51, MUC4, TUBD1, ACOT9, ESR1, ASB13, ABHD10, OSGIN1, CAMKK2,
BTG3, IL32, PUF60, POLR2J, FADS2, MEIS2, ALOX5, ATP6V1D, OGFRL1, UPK1B, CBR3, WIPI2, CCNB2, DCUN1D1, CHPT1, TNFRSF12A, NNAT, SC5D, CD79B, SHB, DEFB1, ANOS1, FGG, ARL4A, GNAI2,
MRTFB, CITED1, ALDH2, OAT, SLC38A1, NFIB, PRMT1, TFR2, TRAF3IP2, PTN, PEBP1, LRIG1, LOX, DACH1, ST6GALNAC5, NPR1, SOX11, ATP5MG, KLK5, PSCA, KHDRBS3, WT1, FOXO3, PALMD, REV3L,
IL10RB, CCNG2, EMX2, MSRB2, HSD17B11, EIF1AY, ALOX15, YME1L1, AKR1C2, PCLAF, GNAS, PIK3R1, HNMT, MREG, LEPROTL1, GATA3, CCDC6, RPA3, CXCL6, CHL1, POR, ADH1B, GADD45G, NDUFV1, AOX1,
MYCL, ATP6V0E2, SCAF11, LST1, GYG1, TNFSF10, TFAM, MSMB, CDH6, STXBP1, S1PR4, LEPROT, CCDC170, RPS4Y1, VCAN, ODC1, SORL1, TCL1A, SPON1, GTPBP8, PARD3, ANO10, ZNF430, ITGAE, WFDC2,
LTF, PCGF2, E2F2, FGF9, MTF2, UBL3, PLBD1, RRAGC, RUVBL2, FBXO21, TUBB2A, UCHL1, PTGER3, PROM1, PRDX2, SOSTDC1, B4GALT5, ERGIC3, CDS1, CMTM6, SETD5, NMU, HBD, TSC22D1, FUCA1,
ABHD11, RELN, RBP4, MAGED1, HS3ST1, FCER1A, ZKSCAN1, RBKS, SLC6A14, PAX5, UROD, DZANK1, MPPE1, MEOX1, PEG10, EEF1D, PAK1, ABCF3, NME4, CHRDL1, S100A9, REXO2, AKAP12, BPIFA1, GNAL,
ICAM4, MOXD1, RAB14, HLA-DQB1, PDSS2, SLC44A4, HCK, MRPL49, NUBPL, LYPD1, RBP1, APOC1, AKR1C1, ASRGL1, PLPPR4, RCN2, CD200, AKR1C3, CHI3L1, SLIT2, CRK

Down-regulated or lower (246):
FOXF2, MT1M, NT5E, JCHAIN, CNPY3, PAM, INTS8, LUM, TPD52, SPRED2, HNRNPH1, SNAI2, RAPGEF5, LIMCH1, CCL20, COL6A3, ADM, PFKFB3, PRKD3, CCL2, POLR1C, ANKS1A, FABP5, MT1X, LGMN,
LOXL2, RANBP2, TAF15, MAL, VSNL1, ARNT2, XBP1, MFAP3L, SLC39A6, LGR5, PCSK1, C5, STEAP3, RET, NMRK1, MAOA, PSAT1, TBX2, HEPH, CLTB, OLFML2B, STXBP6, POSTN, TFF3, EFHD1,
S100A11, KRT13, HERPUD1, SLC7A5, DDX3X, NRP1, VEGFA, ITPRID2, DEFA5, DBI, CA2, DSP, PRODH, SMC1A, MFSD12, SPAG1, GPRC5A, NFKB2, SPRY2, SERPINB2, GDF15, HSPA9, TGFA, TFPI, P3H2,
HTRA1, FLNA, TRIM22, ALDH7A1, IVNS1ABP, RBM34, ANXA10, GNA11, PDS5A, IGFBP5, DLX5, NCBP1, ZNF586, KRT19, FKBP9, XPOT, DAAM2, MYBL1, MAGEA12, HBB, RGS5, PIEZO2, HNRNPH3, OSTF1, ADD3,
MT1H, COL6A2, CALCA, HLA-DQA1, STX1A, NNMT, MAGEA3, ITPKB, CDH19, PTPRD, CAV1, CD44, ISYNA1, PBLD, NAV3, MDFIC, QPCT, PSIP1, LGALS1, MAGEA6, SH2B3, LDB2, CFD, PTCH1, CACYBP,
MXRA5, ITPR3, SST, LTBP1, NEFH, NTS, NOTCH3, FNBP1, MSN, PCDH17, TSPAN8, BGN, COL5A1, CDH1, CARD10, NRCAM, SOX13, MUC5B, ANO1, PDGFD, KDM6A, COLEC12, MMP9, DLK1, PDE1A,
RGS4, TNS3, HSPA2, HMOX1, DYNC1I1, MARCKS, SLC12A2, NLGN4X, DUSP5, HOMER3, RNF128, COL8A2, COL21A1, SRGN, CST1, RAB25, NID1, FXYD3, KLF10, KBTBD11, RASGRP3, S100P, CRHBP, TUG1, LPCAT1,
PVALB, ID1, SCG2, SEL1L3, ANXA1, CHST1, OLFML3, COL5A2, NID2, TIMP2, PRAME, OLFML2A, NR4A1, GALNT10, LRRC17, MPRIP, VCL, TTN, ITGA5, HMG20B, SLC7A8, CASP1, CD99, PLS3, ITM2C,
GHR, CALB1, ANXA4, APOBEC3G, CADM1, APOBEC3B, ATF3, NELL2, COL4A1, SMOX, HSPA4, GRK5, NBL1, DHRS2, PDE8A, NDRG1, ECM1, LHFPL6, AQP3, PCSK5, PLIN2, DSG3, SDC4, KRT14, PERP,
MAP4K4, ATP1A2, BMP6, ACSM3, TNFRSF17, DCHS1, CYP26B1, EMP1, FGFR3, CTSK, LAMB1, ENO3, SDC1, KRT81, FGFR2, ADGRG6, LEFTY1, FABP1, MGP, GYG2, MMP11

Gene set: Pronetalol
